Gene set: CRCGN014_HEPG2_3H:O24
Species: Homo sapiens
Database: Harmonizome dataset Carcinogenome Chemical Perturbation Carcinogenicity Signatures
Description: UnTrt perturbation at 3 h in HEPG2 (Carcinogenome)
Set type: small molecule perturbation
Association: gene-small molecule perturbation associations by differential expression of gene following small molecule perturbation
Measurement: gene expression by L1000 assay

Increased expression (38):
- HERC6 (HECT and RLD domain containing E3 ubiquitin protein ligase family member 6)
- NUDT9 (nudix hydrolase 9)
- MEF2C (myocyte enhancer factor 2C)
- TIAM1 (TIAM Rac1 associated GEF 1)
- SFTPB (surfactant protein B)
- IFI44L (interferon induced protein 44 like)
- KLHL9 (kelch like family member 9)
- RELB (RELB proto-oncogene, NF-kB subunit)
- INPP4B (inositol polyphosphate-4-phosphatase type II B)
- IFIT1 (interferon induced protein with tetratricopeptide repeats 1)
- IKZF1 (IKAROS family zinc finger 1)
- HERC5 (HECT and RLD domain containing E3 ubiquitin protein ligase 5)
- XAF1 (XIAP associated factor 1)
- OAS3 (2'-5'-oligoadenylate synthetase 3)
- RRAGA (Ras related GTP binding A)
- MOK (MOK protein kinase)
- OAS2 (2'-5'-oligoadenylate synthetase 2)
- DIPK1A (divergent protein kinase domain 1A)
- HOXA10 (homeobox A10)
- KIF14 (kinesin family member 14)
- MBNL1 (muscleblind like splicing regulator 1)
- MX1 (MX dynamin like GTPase 1)
- MYBPC1 (myosin binding protein C1)
- RSAD2 (radical S-adenosyl methionine domain containing 2)
- DDX60 (DExD/H-box helicase 60)
- TRIM21 (tripartite motif containing 21)
- ISG15 (ISG15 ubiquitin like modifier)
- IFI44 (interferon induced protein 44)
- DMTF1 (cyclin D binding myb like transcription factor 1)
- CYBRD1 (cytochrome b reductase 1)
- OTUD3 (OTU deubiquitinase 3)
- PIP5K1B (phosphatidylinositol-4-phosphate 5-kinase type 1 beta)
- TIMM17B (translocase of inner mitochondrial membrane 17B)
- MTTP (microsomal triglyceride transfer protein)
- PACSIN3 (protein kinase C and casein kinase substrate in neurons 3)
- CTTN (cortactin)
- SNAP25 (synaptosome associated protein 25)
- ADAR (adenosine deaminase RNA specific)

Decreased expression (20):
- ZNF586 (zinc finger protein 586)
- ST6GALNAC2 (ST6 N-acetylgalactosaminide alpha-2,6-sialyltransferase 2)
- PCCB (propionyl-CoA carboxylase subunit beta)
- ABL1 (ABL proto-oncogene 1, non-receptor tyrosine kinase)
- CDC20 (cell division cycle 20)
- LDHD (lactate dehydrogenase D)
- FAIM (Fas apoptotic inhibitory molecule)
- PKIG (cAMP-dependent protein kinase inhibitor gamma)
- IDH1 (isocitrate dehydrogenase (NADP(+)) 1)
- OXA1L (OXA1L mitochondrial inner membrane insertase)
- CSK (C-terminal Src kinase)
- MAP4K4 (mitogen-activated protein kinase kinase kinase kinase 4)
- UBE3C (ubiquitin protein ligase E3C)
- GRB7 (growth factor receptor bound protein 7)
- BPHL (biphenyl hydrolase like)
- SLC7A5 (solute carrier family 7 member 5)
- SOAT2 (sterol O-acyltransferase 2)
- AKAP8 (A-kinase anchoring protein 8)
- TCEAL4 (transcription elongation factor A like 4)
- GNAS (GNAS complex locus)
